# terazosin-7187

Organism: Homo sapiens
Source: Harmonizome dataset CMAP Signatures of Differentially Expressed Genes for Small Molecules
Set type: small molecule perturbation
Association: gene-small molecule associations by differential expression of gene following small molecule perturbation
Measurement: gene expression by microarray

Increased expression (99):
- AAGAB (alpha and gamma adaptin binding protein)
- ABHD6 (abhydrolase domain containing 6, acylglycerol lipase)
- ADAM17 (ADAM metallopeptidase domain 17)
- ADCY9 (adenylate cyclase 9)
- ADGRA2 (adhesion G protein-coupled receptor A2)
- AK2 (adenylate kinase 2)
- AKAP12 (A-kinase anchoring protein 12)
- AKR1C4 (aldo-keto reductase family 1 member C4)
- ANKRD6 (ankyrin repeat domain 6)
- ARAP2 (ArfGAP with RhoGAP domain, ankyrin repeat and PH domain 2)
- ASIC1 (acid sensing ion channel subunit 1)
- ATP11A (ATPase phospholipid transporting 11A)
- BRF2 (BRF2 general transcription factor IIIB subunit)
- CC2D1A (coiled-coil and C2 domain containing 1A)
- CCNO (cyclin O)
- CD7 (CD7 molecule)
- CDC73 (cell division cycle 73)
- CEACAM6 (CEA cell adhesion molecule 6)
- CLDND1 (claudin domain containing 1)
- CRKL (CRK like proto-oncogene, adaptor protein)
- CST4 (cystatin S)
- CYP27B1 (cytochrome P450 family 27 subfamily B member 1)
- DDX43 (DEAD-box helicase 43)
- DNAJB4 (DnaJ heat shock protein family (Hsp40) member B4)
- DTNA (dystrobrevin alpha)
- EHBP1L1 (EH domain binding protein 1 like 1)
- EXOC5 (exocyst complex component 5)
- FAM169A (family with sequence similarity 169 member A)
- FBXO22 (F-box protein 22)
- FGD1 (FYVE, RhoGEF and PH domain containing 1)
- FILIP1L (filamin A interacting protein 1 like)
- FZR1 (fizzy and cell division cycle 20 related 1)
- GABPA (GA binding protein transcription factor subunit alpha)
- GAMT (guanidinoacetate N-methyltransferase)
- GIT2 (GIT ArfGAP 2)
- GM2A (ganglioside GM2 activator)
- GTF2A1 (general transcription factor IIA subunit 1)
- H1-4 (H1.4 linker histone, cluster member)
- HMGCS1 (3-hydroxy-3-methylglutaryl-CoA synthase 1)
- HSPG2 (heparan sulfate proteoglycan 2)
- IGHM (immunoglobulin heavy constant mu)
- INPP4A (inositol polyphosphate-4-phosphatase type I A)
- INSIG1 (insulin induced gene 1)
- ITGA10 (integrin subunit alpha 10)
- KIAA0930 (KIAA0930)
- LYPD1 (LY6/PLAUR domain containing 1)
- LZTFL1 (leucine zipper transcription factor like 1)
- MAP3K1 (mitogen-activated protein kinase kinase kinase 1)
- MAPK11 (mitogen-activated protein kinase 11)
- MAPK13 (mitogen-activated protein kinase 13)
- MAPK7 (mitogen-activated protein kinase 7)
- MBNL2 (muscleblind like splicing regulator 2)
- MPP2 (MAGUK p55 scaffold protein 2)
- MTMR3 (myotubularin related protein 3)
- MVD (mevalonate diphosphate decarboxylase)
- MVK (mevalonate kinase)
- NF2 (NF2, moesin-ezrin-radixin like (MERLIN) tumor suppressor)
- NOP16 (NOP16 nucleolar protein)
- PATZ1 (POZ/BTB and AT hook containing zinc finger 1)
- PDE6B (phosphodiesterase 6B)
- PDGFB (platelet derived growth factor subunit B)
- PEX7 (peroxisomal biogenesis factor 7)
- PLK4 (polo like kinase 4)
- PMS2P2 (PMS1 homolog 2, mismatch repair system component pseudogene 2)
- PRKCA (protein kinase C alpha)
- PRKD3 (protein kinase D3)
- PTBP3 (polypyrimidine tract binding protein 3)
- RAB11B (RAB11B, member RAS oncogene family)
- RAD23B (RAD23 nucleotide excision repair protein B)
- RCAN1 (regulator of calcineurin 1)
- RNASEH2B (ribonuclease H2 subunit B)
- RNF6 (ring finger protein 6)
- RNGTT (RNA guanylyltransferase and 5'-phosphatase)
- RNMT (RNA guanine-7 methyltransferase)
- RPS6KA5 (ribosomal protein S6 kinase A5)
- RRP12 (ribosomal RNA processing 12 homolog)
- RUNX1 (RUNX family transcription factor 1)
- SCUBE2 (signal peptide, CUB domain and EGF like domain containing 2)
- SEC24D (SEC24 homolog D, COPII component)
- SLC4A7 (solute carrier family 4 member 7)
- SMARCA4 (SWI/SNF related BAF chromatin remodeling complex subunit ATPase 4)
- SMR3A (submaxillary gland androgen regulated protein 3A)
- SOD2 (superoxide dismutase 2)
- SPAG8 (sperm associated antigen 8)
- SS18 (SS18 subunit of BAF chromatin remodeling complex)
- STAM2 (signal transducing adaptor molecule 2)
- STOML1 (stomatin like 1)
- SYBU (syntabulin)
- SYNC (syncoilin, intermediate filament protein)
- TAF1C (TATA-box binding protein associated factor, RNA polymerase I subunit C)
- TBC1D17 (TBC1 domain family member 17)
- TPD52 (tumor protein D52)
- TTC28 (tetratricopeptide repeat domain 28)
- TTC33 (tetratricopeptide repeat domain 33)
- ZBTB14 (zinc finger and BTB domain containing 14)
- ZFHX2 (zinc finger homeobox 2)
- ZFYVE9 (zinc finger FYVE-type containing 9)
- ZMAT5 (zinc finger matrin-type 5)
- ZMYND8 (zinc finger MYND-type containing 8)

Decreased expression (100):
ACVR2B, ARHGDIG, ARHGEF5, ATP7B, ATP8B2, B4GALT2, BCORL1, C1orf115, C21orf91, CD82, CEBPA, CHST8, CNGB3, CORO2A, CTC1, CWC25, DGAT1, DGCR11, DYRK4, DZANK1, ELMO3, ENTPD7, ERN2, ETAA1, FASTKD5,
FOSL1, FOXRED2, FZD4, GABRA2, GIT1, GLI3, GMPPA, GPATCH3, H2AC13, H2BC17, IFNGR2, IRF1, KCNF1, LGALS3BP, LHX1, LMBR1L, MAP9, MATK, MC1R, METTL8, MFSD12, MMP9, MOSPD3, NES, NPM3,
OLFML3, OTUD3, PCDHB3, PDE12, PDK1, PIM2, PIP5K1C, PLA2G15, PLEC, PPIP5K1, PYGB, RAB3IL1, RBL1, RCOR3, RNF31, SALL2, SCD5, SCHIP1, SCML2, SH2D4A, SIRT6, SLC20A2, SLC22A14, SLC38A12, SMA4,
SNAI2, SPAG4, SPATA7, ST3GAL5, SULT2B1, TAF15, TDRD1, THBS3, TLR5, TMUB2, TOM1, TPST2, TRAF2, TRAPPC14, TRPC4AP, UBXN6, USB1, VASH1, VEGFC, ZBTB39, ZBTB40, ZC3H12A, ZNF205, ZNF574, ZXDC
